Organism: Homo sapiens
Source: Harmonizome dataset Carcinogenome Chemical Perturbation Carcinogenicity Signatures
Set type: small molecule perturbation
Association: gene-small molecule perturbation associations by differential expression of gene following small molecule perturbation
Measurement: gene expression by L1000 assay

Increased expression (36):
PPARG, UBQLN2, ARL4C, TAC4, NOTCH1, AMDHD2, MLLT11, PPP1R13B, NR1H2, CCNA1, SNAP25, DNMT3A, TIAM1, MAP7, CCNF, EDN1, JADE2, ADAT1, KLHL9, EPHA3, ID4, GATA2, SRC, H2BC21, CORO1A,
ENTREP2, STXBP2, PPFIA4, POGLUT1, UGT1A8, FOXJ3, BPHL, TXNL4B, ARID4B, ABCA3, PPP1R14D

Decreased expression (29):
OXA1L, TIMM9, ABCF3, ITGAE, COG4, DNM1L, NT5DC2, CCNB2, VDAC1, GNAS, TM9SF3, ACAA1, HMG20B, TWF2, GFPT1, MAPK13, CASP7, ST6GALNAC2, ALDH1A1, CRK, PEG10, SAA4, P2RX5, CALM2, ITGB1BP1,
SLC17A9, MPHOSPH10, CCNL1, ALS2CL

Gene set: CRCGN008_HEPG2_24H:G20
c.i. acid orange 10 20.1 um perturbation at 24 h in HEPG2 (Carcinogenome)
